Organism: Homo sapiens
Source: Harmonizome dataset Tahoe Therapeutics Tahoe 100M Perturbation Atlas
Set type: drug perturbation
Association: gene-drug perturbation associations by differential expression of gene following drug perturbation
Measurement: gene expression by RNA-seq

Increased expression (100):
SEMA3C, CDH6, DSCAM, HSP90AA1, STAT1, MYH9, PCLO, RBMS3, ISG15, HERC5, DOCK5, CENPE, HNRNPH1, SAMD4A, UACA, SUPT5H, TMSB4X, OSBPL10, IFIH1, HSP90AB1, PTMA, HSPA8, SON, AKAP9, FILIP1,
HNRNPA2B1, ITPR2, CUL4B, VCL, CDH8, TIAM2, CRISPLD1, BRD2, GOLGB1, MT2A, PLEKHG1, CEP250, BRCC3, CACNA2D1, PDE3A, FGF13, ICE1, TENM2, HSPH1, UBR4, MAP2K4, RPS6KC1, MSN, ZNF217, CKAP5,
IP6K1, WDPCP, CDC14A, CALM2, PYGL, HMMR, SERPINE1, NCOA7, DIAPH3, ZC3HAV1, PSD3, RIGI, USP26, BTBD3, WDR75, PDE10A, OASL, KNTC1, AHNAK2, RFC3, ELP4, FAM219A, CKAP2, ARHGAP26, MEF2C,
IRF1, CDH11, UTRN, DNAJB6, CLSPN, MAD1L1, NONO, SLC9D1, INTS6, LMO7, UBN2, SNCA, RBM26, SMAD6, CSTF3, INTS4, SRSF9, ANKLE2, PPFIBP1, RPSA, HCN1, EIF5AL1, ZNF146, PROC, GATAD2A

Decreased expression (100):
COL11A1, VIM, FNDC3B, PABPC1, ITGAV, PARD3B, IMMP2L, CADM2, CTNNA3, PRTG, SRP54, ZFAND3, ERBB4, TSC22D2, SNX6, BMPR2, ADGRL2, COL1A2, MDK, LRRC4C, HSP90B1, GAPDH, NCAM2, PGK1, ENAH,
KHDRBS1, RPS8, RPS6, SIPA1L3, RALGAPA1, PFN1, KPNB1, WASF2, PHIP, WSB1, PUM1, MARCKS, HSPB1, TMSB10, ANK2, KMT2E, ZNF292, GARS1, MAP1LC3B, NUCKS1, RPS16, PLPP1, PPP4R1, RERE, RLF,
ATP5F1B, MEIS2, GNPDA1, GULP1, RPL5, HSPA5, RTN4, THOC2, BIRC6, TOX, CTNNA2, ADAM9, PRRC2C, SRPK2, SORBS2, PCBP2, UBE2K, HNRNPU, H3-3B, RPL35A, CALR, CDH10, UPP1, PPP1R12A, MKLN1,
IGF2BP2, TNRC6B, TUBA1B, GPC3, TENM3, ATXN2, EVI5, FBXO17, KDM3A, CHD1, TCF12, P4HB, PDIA3, SEMA3A, TRIO, POTEF, PSMA6, RPLP1, PPDPF, NPEPPS, RBM39, WDR43, RPL11, CAMTA1, MAP3K2

Set: Darinaparsin_NCI-H661
Darinaparsin perturbation in NCI-H661 cell line (Tahoe Therapeutics)
